# CTA-211A9.5-ASO_G0244625_04-DEGs

Organism: Homo sapiens
Source: Enrichr library FANTOM6 lncRNA KD DEGs
Set type: genes differentially expressed after knockdown, knockout, mutation or overexpression of the named gene
Resource: https://fantom.gsc.riken.jp/6/

Down-regulated or lower (10):
- CYBC1 (cytochrome b-245 chaperone 1)
- TNRC6C (trinucleotide repeat containing adaptor 6C)
- LGR4 (leucine rich repeat containing G protein-coupled receptor 4)
- SHTN1 (shootin 1)
- VPS13C (vacuolar protein sorting 13 homolog C)
- EFCAB14 (EF-hand calcium binding domain 14)
- STOML1 (stomatin like 1)
- ASCC2 (activating signal cointegrator 1 complex subunit 2)
- SERP2 (stress associated endoplasmic reticulum protein family member 2)
- ARHGAP31 (Rho GTPase activating protein 31)
